# MAS1L knockdown 96h HT29

Organism: Homo sapiens
Source: Enrichr library L1000 Kinase and GPCR Perturbations
Set type: genes differentially expressed after knockdown, knockout, mutation or overexpression of the named gene
Resource: https://clue.io/

Up-regulated or higher (300):
CYP11A1, ATG10, ACOT11, PDK4, ATXN8OS, SLC16A8, STOML1, CRBN, MOGAT2, FAM153A, SSR1, NCR1, UTP14A, RPL36, RHPN1-AS1, ICE2, PAX1, MIER2, GPX5, KARS1, SSX7, LY6G6C, FOXH1, GTF3C2, MAGI1,
PTCD3, NPY4R, UBOX5, TMEM231, ZNF471, F13B, SH3GL1, AVPR2, GNL2, SLC17A7, H2AC11, RPS8, APLP1, ALG13, SLC30A10, CYP2A7, TLN2, RAD54L2, CTNNA3, MRPS30, CA5A, STAP1, C8B, SEC14L3, ZNHIT1,
GK, XPNPEP2, SLTM, CTNS, PTCH2, ARHGEF28, GALR3, INE1, MTNR1A, PRR34, IRX4, NASP, TRMU, GRM4, ACKR5, PACSIN3, KLRD1, PACRG, AGBL5, KMT2D, TAOK2, LRRN2, LRRC49, OR6A2, ABCC10,
NADK, MORF4L2, PLOD1, MOK, WNT6, TMOD2, ARHGEF7, ARR3, MAP3K10, CD37, LOC284244, CDKN1B, GATA3, AIRE, OCLM, XCL1, RIMBP2, APOC2, EIF5B, LTA, CDX4, AZGP1P1, CD3G, GRB10, COL4A1,
CDH7, PVALB, FAM174B, BTRC, CYP2D6, CXCR1, BNIP3, ANO3, IGHG1, PRPF31, KATNIP, RBM19, EPB41L4A-DT, C8A, MST1, EEF1AKMT2, LOC100129250, MEPE, SFSWAP, P2RX5, C1orf174, CALML3, KIF25, SUGP1, IQCK,
FZD3, ULBP1, SEC22B, SEZ6L, KIAA1614, CYP2C18, CYP2C8, GOSR2, ARHGAP1, PDAP1, KLRG1, PLSCR3, NGRN, CDK20, OR12D3, ARRB2, SCRIB, HECW1, SSTR3, ZNF544, KSR1, OR3A3, RPS28, INSL6, GRIN2A,
HNRNPA1, SULT2A1, KLHL25, CDKN2A-AS1, DNAJC11, TTC9, CCNP, SLC2A2, ZNF276, RPL7, BTN2A2, TAAR5, RAB33B, COLEC10, CD79B, RPL13A, PRKAG2, CXCR4, EPHA3, CD6, SMARCA1, ERN1, TCF25, WDR73, TFCP2,
SMAD3, OR7C1, ADH1C, MYLK, TTPAL, TAS2R7, CSNK1E, PRR11, HOXC5, RDH8, SMPD2, ERN2, IGL, ADAM15, ZNF692, FOXI1, LUZP4, CCDC177, TACR2, IPPK, TCTN1, TF, NLE1, PAX7, FAM182B,
FBXL8, AIRIM, ADM2, TTC4, MC5R, HEMK1, MMP1, IRF2BP1, DNAH6, PDE8B, PON2, CYLD, STAG3, MAGOH2P, SERPINA4, ANKMY1, PHLDB1, CXCL2, CD40LG, RIBC2, FADS3, ADAMTSL4, SERPINF2, SNX29, NOX3,
ZDHHC13, PRRX2, DNASE1L3, CD22, MANBA, IL18BP, IFNA7, CZIB, BBS9, RARS1, RPS17, ZC3H7B, KLF15, ZNF571, CAMK2A, POT1, RASGRF1, ZNF816, NKAIN1, DHDDS, TAAR3P, PQBP1, DCAF11, LOC729164, RPUSD2,
CASP4, LRRC17, IFT27, CDC50A, PSG11, CSPG4, RDH16, RPS6, FHOD1, BTD, HMGXB3, MASP2, SPP2, NAIP, NFRKB, PUS1, OR7A17, KCNAB3, GUCA1A, TFCP2L1, ST8SIA2, SLC25A30, ZNF155, GPR50, CHRND,
PPP5C, KDM4B, ZNF665, KLHDC2, UBE2K, SLC22A1, COL3A1, OPRPN, NCKIPSD, PUS7, IGKV1D-8, TAT, NAA40, BMP8A, VSNL1, AGPS, ZNF44, PCSK6, ARMC9, MRPL11, UBE2D1, TK1, ACVR1B, MAPK3, HIVEP3

Down-regulated or lower (300):
IHH, KIAA0040, TCL6, TEX261, HDAC3, EP300, TAPT1, N4BP3, CLTB, CCNT1, SIK3, SEMA4F, SPAG1, DAPK1, GPR107, SLC1A6, MYOZ1, FNDC8, R3HDM2, RRH, CST2, HTR7P1, SOS2, GPR35, THG1L,
LSAMP, CABYR, SNX6, TUBG2, BRDT, SMG1, PSMD11, EIF5, PDCL, IL12A, ERBB2, DPF1, PIKFYVE, SIRT5, ZNF613, CASKIN2, LYPLA1, UBR5, SMARCC2, TOPORS, HPCAL4, PCSK7, SNX16, ADGRE3, ASPM,
HMGN5, PKP4, IQCE, ELP4, CHMP7, MBL1P, ACHE, SOX21, RAB14, TAS2R4, RUNX2, GRK1, MEGF9, CACNA1A, AGTPBP1, DAO, GNG13, IGSF9B, NFYA, RTL10, KLHL23, NUP205, PPIP5K2, EXOSC4, HNF4A,
KCNK10, GNAL, RSPH6A, GPRIN2, H3-3B, GABRA6, HIC1, FKBPL, RSU1, MAGEB4, ZNF22, GNPTAB, PCDHGB5, EBNA1BP2, EGFL7, FAM66D, GFER, BMP8B, HRC, IBA57, METTL13, NPDC1, SPOUT1, GSG1, CELF1,
RABIF, MMP26, CPT1A, SYNPO2L, ROM1, ZMYND8, MID1, THAP1, WDR47, TOB2, EHMT1, SLC35F5, CTNND2, DOCK5, CST4, UCP3, TTC39A, USP14, ARMC6, GPR39, UNC13B, SLC8A1, N4BP2L2, RBMXL2, MED18,
BACH1, PHLDA3, PDX1, CTNNBIP1, MYH15, PLK3, JAG2, CADM1, TGFB3, BAG4, ACOX1, S100A3, SMPD1, UBAC1, PIN1P1, DNMT3L, HNF4G, ARHGAP22, TUBG1, SLC61A1, ZNF506, ATXN7L3B, HLA-E, FTH1P5, TPM3,
AGAP2, CYP2U1, FUBP3, MTO1, TAOK3, CLDN5, FMO6P, PGC, APOBEC3F, GRM7, RASSF8, CNTN6, ZNF304, ALDOAP2, DRICH1, CHIC2, SDC3, SAP30L, MCF2L2, EIF2B4, SLC30A5, SCN2B, MAP3K1, CHMP4A, PSMB7,
PIGQ, RBM10, RIPPLY3, LOC100130741, POMT1, GPR135, REEP1, PRM1, TET3, MRPS16, NAA11, MED27, PIGH, MPC2, LOC730227, RAP1GDS1, ADGRE5, ZNF696, RBPMS, DYNC1H1, WIPF1, SLC48A1, LARGE1, AVL9, MYOM2,
TIMP3, CEP295, SLC19A4P, ZXDB, ZSCAN2, NUCB2, CYB5B, HTN3, EXOC2, CSF2, ACSL6, SP3P, PLSCR4, STK32B, ACOT13, IFNA10, FOXA2, NABP1, ZDHHC6, GMEB2, TSPY1, CEP135, ADCK2, SLC39A8, CDH20,
MSI1, FIRRM, AKIP1, RPL23AP53, BCAP31, HRAS, PLAC4, TAP2, GGPS1, CRYGC, TDRD12, PFKM, FLII, CYLC2, HNF1B, FAM117A, NPHS2, ZBTB33, RPS14P3, HSPG2, PGGT1B, ABCA1, SPTAN1, NMBR, DPF2,
PHKG1, SAP30BP, USP9X, ALG6, KLHL36, NPHS1, TP53TG5, OR10H1, MERTK, NEU2, UBR4, KIR3DX1, PSMD12, CLUL1, RASAL2, KLF17P1, KPLCE, ALDH5A1, NECTIN1, MS4A2, MPG, RUNDC3B, TEX264, FOXP3, GRK4,
SLC35F2, DHX30, GRM1, ADPRH, VSIG10, NKX2-8, ACSF2, C13ORF41, PRND, ENTR1, DDX10, TNR, PLA2R1, SCT, RPE65, PRSS8, MSRB2, MCUR1, GNL3LP1, NET1, PDE6G, FIG4, CEBPB, GABRG3, CLSTN3
